Organism: Homo sapiens
Source: Harmonizome dataset NIBR DRUG-seq U2OS MoA Box Gene Expression Profiles
Set type: drug perturbation
Association: gene-drug perturbation associations by differential expression of gene following drug perturbation
Measurement: gene expression by RNA-seq

Increased expression (1):
TMEM258

Set: AC-86-KF37_0.01uM
Dose=0.01uM, Capzimin, Proteasome inhibitor targeting PSMD14 (Novartis, 126599606)
Link: https://pubchem.ncbi.nlm.nih.gov/compound/126599606
